Set: Bypass Grafts Vena Cava GSE119549 1
Species: Mus musculus
Database: Enrichr library RNAseq Automatic GEO Signatures Mouse
Study: GSE119549
Set type: genes differentially expressed between conditions of a GEO RNA-seq study

Up-regulated or higher (250):
A530016L24Rik Poln Steap3 Olfml1 Zfp280b Agk Ly6d Ccdc17 Pigk Hspa12a Igkv4-57-1 Pex26 Nxpe4 Gpd2 Adcy3 Fn3k B3galt2 Cobl BC052040 Aldh1a2 Sdr42e1 Irs1 Abcd2 Lss Myoc
Abcd3 Nkain4 Tmx2 Upk3b Mettl8 Siglech Map2 Grb7 Irf6 Aacs Sigirr Tmem44 Pepd Oscp1 Zfp68 Fgd2 Tdp1 Slc25a35 Rad51d Efemp1 Ucp1 Mob3b Cep72 Nppa Pmm1
Tshr Tspan32 Arxes1 Dctn6 Flrt1 Etfdh Alox15 Entpd6 Uck1 Txlng Asf1b Acss2 Fam234b Fign Dpp4 Zmat1 Chad Lrrc45 Tyk2 P2rx6 Zfp58 Fgfr3 Adgre4 Daglb Ginm1
Ppp1r3c Rbm24 Mospd3 Tespa1 Nsdhl Cyp2j9 Epm2aip1 Cimap1c Zcchc24 Trim65 Acly Gng13 Izumo4 Fgf11 Dipk1b Agpat2 Evi5l Dkk3 Ermp1 Pank3 Abcd1 Mylk3 Slc46a1 Slc25a19 Slc46a3
Metap1d Adrb3 Trarg1 Sntb1 Plcxd3 Tmem18 Ocrl Tnmd Ctnna3 Sucnr1 Fgf10 Nrg4 Egflam Zfp759 Igfals Lax1 Eci3 Prelp Aco1 AC149090.1 Slc25a44 Rcbtb2 Ctdspl Scn3b Pnpla3
Cldn10 Hacl1 Zfp808 Angptl8 Ucp3 Ttc38 Gpr108 Pln Ciita Cbr4 Tada3 Mocs2 Fsd2 Zfp174 Lpin1 Igkv8-28 Ighg2c Vps35l Hltf Srebf1 Dbh Abcc8 Idh1 Kcnj3 Gnpat
H2-DMa Rnf13 Ppm1l Myrf Or51e1 Cyp39a1 Gm45062 Slamf6 Exog Rnase6 Phlda3 Slc2a5 Sars2 Siglecg Per3 Cd209g Ppm1k Vsnl1 Blcap Rlig1 Enpep Zfp14 Myadml2 Mtfp1 Scd2
Bcl11a Crym Thtpa Gpr174 Atp6v0e2 Cntnap1 Acsf2 Fmod Tbc1d32 Epb41l2 Slc2a4 Etv1 Ighd Fgf1 Lrrc17 Ddhd2 Zfp974 Cd22 Vit Chrm2 Fcrl2 Cryl1 Ms4a1 Gpt Ecrg4
Adck1 Cog5 Cxcr5 Osbpl1a Ifi203-ps Pdp2 Klrk1 Gm4631 Comp Bbs4 Bag4 Abca2 Ppp1r9a Pfkfb1 Nudt7 GM9747 Sntg1 Neo1 Zfp521 Abhd15 Gm10644 Cers4 Igkv6-20 Paqr9 C1qtnf3
Dhrs7 Slc25a45 Chst4 D3Ertd751e Gm7162 Ccnj Corin Tnfrsf13c Akt2 Fcrl1 Tspan18 Ephx3 Aifm1 Amy1 Epb41l3 Zkscan8 Upk1b Disp1 Tmem79 Pnldc1 Cd79b Gck Prf1 Osbpl3 Zfp85

Down-regulated or lower (250):
Cd44, Rasa4, Mt1, Sgk1, Ptrh1, Sde2, Septin9, Bltp3b, Mcl1, Gp1bb, Ppp1r2, Wsb1, Exoc3l4, Calca, Slfn1, Gtpbp4, Id2, Plek, Ugdh, Rhoc, Midn, Bhlhe40, Lilrb4a, Rara, Ch25h,
Fermt2, Tiparp, Phlda1, Ceacam18, Marchf3, Skil, Fzd5, Rab20, Ifitm3, Gng11, Lox, S100a10, Ltb4r1, Srgn, Adamts4, Pim1, Cry1, Cd9, BC100530, Noct, Sycp2, Gadd45b, Arpc3, Uap1, Gda,
Hcar2, Pirb, Tpm3, Fxyd5, Lrg1, Arid5a, Klra2, Bmal1, RP24-560O24.2, Abtb2, Phc2, Zfand5, Pf4, 9130008F23Rik, Ccl6, Sertad1, Tnfsf9, Zc3h12a, Treml1, Atf3, Ier5l, Spatc1, Fpr1, Actb, Ier5,
Ctla2b, Cmip, Alox5ap, Adora2b, Plaur, Btg1, Thop1, Ctla2a, Myh9, Rabgef1, Nfil3, Gm8818, Pmaip1, Thbd, Zfp36, Gsr, Slfn2, Sgms2, Actn1, Ndrg1, Ccrl2, Rap1b, Sirpd, Picalm, Trib1,
Arid5b, Litaf, Gadd45a, Vdr, Tyrobp, Tmsb4x, Ier3, Dab2, Msn, Vim, Plekho2, H3f3b, Ccnl1, Thbs1, Dock10, Tpm4, Bcl10, Slc25a33, Mt2, Ifitm2, Ppp1r15a, Nfkbia, Rnd3, Gng5, Hsp90aa1,
S100a11, Zfp36l1, Col4a1, Fhl3, Osgin1, Tmbim1, Stfa1, Col4a2, Zyx, Dynlt4, Cstdc4, Nfkbid, Lmnb1, Eloc, Klf7, Rac1, Cd93, Ybx3, Brpf1, Sirpb1b, Ninj1, Prdx6, Jag1, Stfa2l1, Cxcr2,
Dusp5, Taf7, Lmna, Myd88, Serpina3k, H2bc23, Gm5150, Nlrp3, Cd14, Mtrnr2l7, Txn1, Ppbp, Snx18, Sat1, Emd, Cdyl, Map3k8, Ccl7, Cfl1, Enc1, Chac1, Marchf7, Eif4a1, Ftl1, Stk17b,
Rnf149, Tmem40, Gm11225, Coq10b, C5ar1, Adipor1, Cwc25, Dusp1, Gm8741, Serpina3n, Usp14, Kdm6b, Arnt, Calm2, Rgs18, Sh3bgrl2, Egr1, Nfe2, Gp5, Capn2, Cass4, Vmp1, Tasl2, Chi3l1, Nfkbiz,
Mmp8, Ceacam10, Capn3, RP24-176A1.3, Klf6, Il1b, Cdkn1a, Csta2, Mapk6, Xbp1, Hmga2, Adamts1, Ywhaz, Lrp8, IL1F9, Fkbp1a, Slc38a2, Gja1, Actg1, Atf4, Myc, Cyp4f18, Tnfaip6, Gdf15, Fos,
Sprr1a, Zfp36l2, Socs3, Fcer1g, Spry2, Tpbg, Emp1, Pdlim7, Btg2, Cdh5, Eif1, Clic4, Gcnt2, Zfp1002, Tsc22d2, Fosl2, Tm4sf1, Pabpc1, Ifrd1, Plk2, Gpr4, Ubb, Cd300ld, Serpina3i, Pak2
